Gene list: LJP006 LNCAP 24H-QL-X-138-1.11
Species: Homo sapiens
Database: Enrichr library LINCS L1000 Chem Pert
Set type: genes differentially expressed after treatment with a drug or compound
Resource: https://clue.io/

Up-regulated or higher (44):
TXNIP, COLEC12, GOLGA8A, LYN, PLEKHB1, COQ8A, SPATA20, SNAI2, LGALS3, WSB1, PEG3, GOLGA8B, RBPJ, BEX3, CD9, SAT1, MLPH, PTN, ZNF91, MAP7, CPE, LDOC1, CRABP1, SCNN1A, IRS2,
DLK1, MEIS2, ALDH1A2, EPCAM, PEG10, LGALS3BP, LOC100272216, KCNMA1, DNAJC6, STON1, PDGFRA, WT1, MYH10, RGS2, PDGFD, SFTPA2, ZMIZ1, SSPN, KRT81

Down-regulated or lower (105):
- ADM (adrenomedullin)
- ASNS (asparagine synthetase (glutamine-hydrolyzing))
- ASPM (assembly factor for spindle microtubules)
- ATAD2 (ATPase family AAA domain containing 2)
- BACE2 (beta-secretase 2)
- BIRC5 (baculoviral IAP repeat containing 5)
- BUB1 (BUB1 mitotic checkpoint serine/threonine kinase)
- CCNA2 (cyclin A2)
- CDC20 (cell division cycle 20)
- CDC25B (cell division cycle 25B)
- CDC6 (cell division cycle 6)
- CDK1 (cyclin dependent kinase 1)
- CDKN3 (cyclin dependent kinase inhibitor 3)
- CDT1 (chromatin licensing and DNA replication factor 1)
- CEBPG (CCAAT enhancer binding protein gamma)
- CENPA (centromere protein A)
- CENPF (centromere protein F)
- CENPU (centromere protein U)
- CEP55 (centrosomal protein 55)
- CHEK2 (checkpoint kinase 2)
- CKS1B (CDC28 protein kinase regulatory subunit 1B)
- CKS2 (CDC28 protein kinase regulatory subunit 2)
- CLIC4 (CLIC family member 4)
- CLU (clusterin)
- CSRP2 (cysteine and glycine rich protein 2)
- CXCL14 (C-X-C motif chemokine ligand 14)
- DCK (deoxycytidine kinase)
- DCPH1 (damage control phosphatase 1)
- DDIT4 (DNA damage inducible transcript 4)
- DEPDC1 (DEP domain containing 1)
- DLGAP5 (DLG associated protein 5)
- DTL (denticleless E3 ubiquitin protein ligase adapter)
- EGLN3 (egl-9 family hypoxia inducible factor 3)
- EIF4EBP1 (eukaryotic translation initiation factor 4E binding protein 1)
- EZH2 (enhancer of zeste 2 polycomb repressive complex 2 subunit)
- FOXM1 (forkhead box M1)
- GARS1 (glycyl-tRNA synthetase 1)
- GIMAP4 (GTPase, IMAP family member 4)
- GIMAP6 (GTPase, IMAP family member 6)
- GINS2 (GINS complex subunit 2)
- GMNN (geminin DNA replication inhibitor)
- GTSE1 (G2 and S-phase expressed 1)
- H2BC8 (H2B clustered histone 8)
- HELLS (helicase, lymphoid specific)
- HMMR (hyaluronan mediated motility receptor)
- HOXB7 (homeobox B7)
- HOXC6 (homeobox C6)
- IARS1 (isoleucyl-tRNA synthetase 1)
- IGHM (immunoglobulin heavy constant mu)
- IGL (immunoglobulin lambda locus)
- IL6ST (interleukin 6 cytokine family signal transducer)
- JCHAIN (joining chain of multimeric IgA and IgM)
- KIF20A (kinesin family member 20A)
- KIF23 (kinesin family member 23)
- KIF4A (kinesin family member 4A)
- MAD2L1 (mitotic arrest deficient 2 like 1)
- MAL (mal, T cell differentiation protein (MAL blood group))
- MCM10 (minichromosome maintenance 10 replication initiation factor)
- MCM5 (minichromosome maintenance complex component 5)
- MCM7 (minichromosome maintenance complex component 7)
- MELK (maternal embryonic leucine zipper kinase)
- MKI67 (marker of proliferation Ki-67)
- MTHFD2 (methylenetetrahydrofolate dehydrogenase (NADP+ dependent) 2, methenyltetrahydrofolate cyclohydrolase)
- MYBL2 (MYB proto-oncogene like 2)
- NAT1 (N-acetyltransferase 1)
- NCAPG (non-SMC condensin I complex subunit G)
- NDC80 (NDC80 kinetochore complex component)
- NEK2 (NIMA related kinase 2)
- NRN1 (neuritin 1)
- NTRK2 (neurotrophic receptor tyrosine kinase 2)
- NUSAP1 (nucleolar and spindle associated protein 1)
- OIP5 (Opa interacting protein 5)
- PBK (PDZ binding kinase)
- PCK2 (phosphoenolpyruvate carboxykinase 2, mitochondrial)
- PHGDH (phosphoglycerate dehydrogenase)
- PLK1 (polo like kinase 1)
- PMAIP1 (phorbol-12-myristate-13-acetate-induced protein 1)
- PRC1 (protein regulator of cytokinesis 1)
- PRIM1 (DNA primase subunit 1)
- PRKCH (protein kinase C eta)
- PSAT1 (phosphoserine aminotransferase 1)
- RNASEH2A (ribonuclease H2 subunit A)
- RRM2 (ribonucleotide reductase regulatory subunit M2)
- SAP30 (Sin3A associated protein 30)
- SELL (selectin L)
- SLC7A11 (solute carrier family 7 member 11)
- SLC7A5 (solute carrier family 7 member 5)
- SMC2 (structural maintenance of chromosomes 2)
- SMC4 (structural maintenance of chromosomes 4)
- SPC25 (SPC25 component of NDC80 kinetochore complex)
- STC2 (stanniocalcin 2)
- SUV39H1 (SUV39H1 histone lysine methyltransferase)
- TACC3 (transforming acidic coiled-coil containing protein 3)
- TMEM204 (transmembrane protein 204)
- TMEM47 (transmembrane protein 47)
- TMPO (thymopoietin)
- TOP2A (DNA topoisomerase II alpha)
- TPX2 (TPX2 microtubule nucleation factor)
- TSPAN13 (tetraspanin 13)
- TTK (TTK protein kinase)
- TXNDC9 (thioredoxin domain containing 9)
- TYMS (thymidylate synthetase)
- UBE2C (ubiquitin conjugating enzyme E2 C)
- UBE2S (ubiquitin conjugating enzyme E2 S)
- UGT2B28 (UDP glucuronosyltransferase family 2 member B28)
